Organism: Homo sapiens
Source: Enrichr library HDSigDB Human 2021
Set type: gene signatures collected for Huntington's disease research
Resource: https://www.hdinhd.org/

Genes (832):
ABCB10, ABHD14B, ABHD18, ABHD5, ABTB2, ACADL, ACHE, ACOT1, ACOT2, ACSL3, ACVR2A, ADAMTS4, ADAMTS5, ADAMTS9, ADAT1, ADGRA1, AFAP1, AGL, AGPAT4, AHI1, AHSA2P, AKAP12, AKAP7, AKAP8, ALDH9A1,
ALDOC, ALG11, ALG6, AMER1, AMIGO1, AMOT, AMOTL1, ANK2, ANKEF1, ANKIB1, ANKRD34C, ANKRD40, ANKRD52, ANLN, ANO6, APH1B, APMAP, AQP4, ARFGAP3, ARHGAP11A, ARHGAP21, ARHGAP23, ARHGDIG, ARHGEF28, ARID5B,
ARL4C, ARL5B, ARMCX4, ARMCX5-GPRASP2, ARRDC2, ARRDC3, ARRDC4, ARX, ASAH2, ASPH, ATAD2B, ATAD3A, ATAD3B, ATAD3C, ATF7, ATG7, ATL3, ATP1A2, ATP6AP1, ATP6V1A, ATXN3, B3GALT1, BACH1, BACH2, BAHCC1,
BAZ2B, BCAS1, BCL6, BCOR, BGN, BIRC8, BMP2K, BMPR1B, BPNT2, BSN, BTG2, CABYR, CADPS, CALD1, CALU, CAMK2D, CAPN5, CAPZA1, CAV2, CBFB, CBS, CCDC71L, CCDC9B, CD24, CD2AP,
CDC14B, CDC14C, CDC42EP1, CDC42EP4, CDCA4, CDON, CDR1, CDS2, CELSR1, CENPT, CEP192, CEP295, CEP350, CEP89, CEP97, CERS5, CFL2, CFLAR, CGREF1, CHD7, CHD9, CHIC1, CHPT1, CITED1, CLCN5,
CLIC4, CLMN, CLN6, CLN8, CLSTN2, CLU, CNP, CNTNAP4, CNTRL, COBLL1, COPB2, COQ3, COX19, CPD, CPEB2, CPT1A, CRACD, CREBZF, CSPG4, CSPP1, CST3, CST6, CTNND1, CTR9, CTSD,
CWF19L2, CXCL14, CXXC4, CYP2J2, DCX, DDAH1, DDIAS, DDR1, DGKA, DHRS7, DICER1, DIP2A, DISP1, DISP2, DNAAF5, DNAJC18, DNMT3A, DPP10, DPY19L1, DPYSL3, DPYSL4, DRC2, DRC8, DRD1, DSCAM,
DTNA, DTX4, DUSP16, DYNC1H1, DYNC2H1, EBF1, EDA, EDEM1, EEF2K, EIF4A2, ELK4, ELOVL5, ELOVL7, EML6, EMX2OS, ENAH, ENDOD1, ENHO, EPDR1, EPS15, ERCC5, ERMN, EWSR1, EXOC2, EYA1,
F3, FA2H, FADD, FAF1, FAIM2, FAM107B, FAM114A1, FAM135A, FAM184A, FAM199X, FAM220A, FAM220BP, FAM3C, FAM76B, FAM78B, FAT1, FBXO34, FBXW7, FBXW8, FEM1B, FEM1C, FEZF2, FGD4, FGF1, FGFR2,
FHL1, FHOD3, FICD, FJX1, FLCN, FLNB, FLRT2, FMN2, FMNL2, FMO5, FOS, FOXN3, FOXO3, FRYL, FTL, GAB1, GAB2, GAB4, GABPB2, GALK1, GAS2, GAS2L3, GATM, GBE1, GCSH,
GDF11, GDI1, GID4, GJA1, GKAP1, GLI2, GLIS2, GLRA2, GLS, GLTP, GMPPB, GNA13, GNAI1, GNG3, GNG4, GNPTAB, GOLM2, GPAM, GPC6, GPD2, GPR108, GPR37L1, GPRASP1, GPRASP2, GPRC5B,
GPX7, GSE1, GSS, GSTK1, GSTM1, GSTM2, GSTM5, GTF2A1, GXYLT1, HACD1, HAUS6, HBP1, HCFC2, HCN1, HEG1, HEPACAM, HERC1, HEXB, HIC2, HIF3A, HIPK2, HIVEP1, HLTF, HM13, HMGN3,
HNRNPH2, HOMER2, HOPX, HSD17B11, HSDL2, HTR1A, HTR5A, HUS1, IARS2, IDS, IFITM1, IFITM2, IFITM3, IFNGR2, ILDR2, INSR, INSYN2B, IPMK, IQSEC3, IRGQ, JAZF1, JMJD1C, KANK2, KAT2B, KBTBD8,
KCNB2, KCNC1, KCNG1, KCNJ10, KCNJ2, KCNJ3, KCNK9, KCNN2, KCNT2, KCTD18, KCTD3, KCTD7, KDM6B, KHNYN, KIAA2012, KIF11, KIF16B, KIF1A, KIF21B, KIF5A, KLHL24, KMT2C, KNDC1, KNOP1, LAMP1,
LANCL2, LAPTM4B, LASP1, LATS1, LATS2, LBH, LCOR, LCP1, LDLRAD3, LEMD3, LHX8, LIFR, LIG4, LIMS1, LIPA, LIX1, LMAN2, LMAN2L, LNPEP, LNPK, LPCAT3, LPP, LRFN1, LRIG2, LRP8,
LRRC58, LRRC9, LRRN1, LRRN3, LRSAM1, LSAMP, LYSMD3, LZTS2, MACF1, MAGT1, MAML2, MAN1C1, MAOA, MAOB, MAP3K2, MAP3K9, MAPK7, MARCHF6, MARCHF8, MARCKS, MARCKSL1, MAST2, MAST4, MAT2A, MATN2,
MBLAC1, ME1, MED12L, MEG8, MEGF10, MEGF8, METTL14, METTL27, MEX3A, MFAP3, MFSD6, MICAL3, MID1, MIDEAS, MIER1, MINDY2, MIR670HG, MLIP, MNT, MOBP, MRI1, MSANTD3, MSI1, MT-CO1, MT-CYB,
MT-ND1, MT-ND5, MT1X, MT2A, MTF2, MTSS1, MTSS2, MYADM, MYBL1, MYCBP2, MYO19, MYO1D, MYO6, MYRF, MYT1, N4BP2, NACC2, NAIF1, NAP1L5, NATD1, NAV2, NBAS, NCKAP5, NCOR1, NCOR2,
NDE1, NDRG2, NEK6, NEK7, NEO1, NFATC2IP, NFATC3, NFIX, NHSL1, NHSL3, NKTR, NLK, NOL3, NOL4L, NOP14, NORAD, NOTCH1, NR4A2, NRAS, NRBP2, NRDC, NRXN1, NUDT12, NUDT4, NUP98,
NWD1, OGFOD3, OLFM1, OLFML1, ONECUT2, ORAI1, OTUD7B, OXR1, P2RX7, PABPC4L, PACS2, PAK5, PANK1, PANK3, PAPSS1, PARM1, PARVB, PCDH10, PCDH19, PCDH20, PCDH9, PCDHAC1, PCDHB15, PCYT1B, PDE3A,
PDE3B, PDE9A, PDGFRA, PDLIM5, PFDN4, PGAP3, PHACTR2, PHLDB1, PHLPP2, PHTF2, PHYH, PIGL, PIGM, PIGZ, PIK3CA, PIKFYVE, PIP4K2A, PKP4, PLAA, PLAGL2, PLCL1, PLCXD2, PLD1, PLK4, PLOD1,
PLP1, PLPBP, PLPP3, PLS3, PLXDC2, PNMA2, PNPLA2, POGK, POLR2A, POLR3G, PON2, POT1, POU2F1, POU6F2, PPM1L, PPP1R13L, PPP1R15B, PPP1R3C, PPP1R3D, PPP6C, PRDM4, PRDX6, PREPL, PREX2, PRICKLE2,
PRKDC, PRPF4, PRR12, PRRG3, PRXL2A, PSAT1, PSD2, PTAR1, PTBP1, PTCH1, PTER, PTPRD, PTPRG, PTPRS, PTPRZ1, PTTG1IP, PUM2, PURA, PYGB, QKI, QSER1, RAB21, RAB2B, RAB31, RAB37,
RABGEF1, RABGGTB, RAC3, RAD21, RANBP6, RAP2C, RAPGEF3, RAPGEF4, RAPH1, RASA2, RASAL2, RBM11, RBPMS, RCBTB1, RDH10, RDX, REEP3, RETREG1, REV3L, RFX7, RHOG, RHOU, RIC3, RIN2, RND3,
RNF13, RNF141, RNF157, RNF170, RNF182, RNF213, RNF38, ROBO1, RPPH1, RPS6KA1, RPS6KA6, RRAS2, RSAD1, RTL4, S100A16, S100B, SALL1, SBNO2, SCAPER, SCD, SCNN1A, SEC63, SELENOP, SEMA3D, SEMA4B,
SEMA6A, SEPTIN4, SERP1, SERPINB1, SERPINF1, SESTD1, SETBP1, SETD5, SH3BGRL, SH3GLB1, SHC1, SHISA5, SHROOM4, SILC1, SKP2, SLC10A4, SLC12A4, SLC16A14, SLC19A2, SLC1A2, SLC1A3, SLC1A4, SLC20A1, SLC2A1, SLC30A7,
SLC35B3, SLC35D4, SLC36A4, SLC38A3, SLC38A4, SLC39A1, SLC39A6, SLC4A10, SLC4A8, SLC5A3, SLC6A11, SLC7A5, SLF2, SLITRK5, SMAD7, SMC4, SMURF2, SMYD2, SNAI2, SNAP23, SNAPIN, SNED1, SNUPN, SNX18, SNX33,
SOBP, SORL1, SOX11, SOX13, SOX21, SOX6, SP1, SP4, SPARC, SPAST, SPOP, SPTAN1, SPTBN1, SQLE, SREBF1, SS18, SS18L1, SSH2, ST18, STARD13, STAT1, STK17B, STK3, STK35, STK38,
STK40, STMN2, STRADB, STRIP1, STT3A, STX16, STX17, STXBP3, STXBP6, SUOX, SYCE2, SYNJ2, SYP, SYT7, TAF2, TATDN1, TBCCD1, TCEAL9, TCF4, TEAD1, TENM3, TET1, TET2, TET3, THADA,
THTPA, TIMP3, TIMP4, TJP2, TLCD3A, TMEFF2, TMEM123, TMEM130, TMEM170A, TMEM170B, TMEM178B, TMEM18, TMEM184B, TMEM229A, TMEM255A, TMEM278, TMEM62, TNRC6A, TNRC6C, TOR1AIP2, TOR1B, TOX, TP53INP1, TP53INP2, TRAF4,
TRAF6, TRIB1, TRIM65, TRIM71, TRPS1, TSPAN2, TSPAN4, TSPAN6, TTLL4, TTLL5, TTYH2, TUBB2A, TUBB2B, TULP4, TVP23A, UBE2QL1, UBN2, UBR1, UBR4, UBR5, UBXN7, UFSP1, UGT8, UHMK1, UMPS,
UPP2, UPRT, USF3, USP24, USP34, USP40, USP53, USPL1, VAMP3, VEZF1, VPS37C, VPS54, VSNL1, WASF2, WASF3, WDFY3, WDR44, WLS, WSCD1, XIAP, YEATS2, YIPF6, YLPM1, YOD1, YTHDF3,
ZBED4, ZBTB34, ZBTB37, ZBTB41, ZBTB5, ZBTB7B, ZC3HAV1L, ZCCHC3, ZDHHC7, ZEB2, ZFHX4, ZFP36, ZFP36L2, ZFP41, ZNF184, ZNF217, ZNF267, ZNF280B, ZNF322, ZNF358, ZNF436, ZNF516, ZNF518B, ZNF521, ZNF608,
ZNF629, ZNF644, ZNF768, ZNF836, ZNF841, ZSCAN12, ZYX

Gene list: Genes Up-Regulated In iSPNs Of 6 Mon HdhQ111 Vs HdhQ20 PMID32681824
Study: PMID:32681824
